Gene list: TCDD-dioxin
Species: Homo sapiens
Database: Enrichr library LINCS L1000 Chem Pert Consensus Sigs
Set type: genes differentially expressed after treatment with a drug or compound
Resource: https://maayanlab.cloud/sigcom-lincs/#/Download

Up-regulated or higher (247):
ACKR1, ACOT7, ACP5, ACTG2, ADO, AIDA, ALDH1A2, ALDH3A1, ALDH3A2, AMIGO2, ANGPTL2, ANP32A, ANP32E, ANPEP, ANXA6, ANXA9, AOC1, AOC3, APBB2, ARHGEF18, ASCL1, ASPN, AZGP1, BCAM, BID,
BMP4, BTG1, C2CD2, CAB39, CALB1, CALM3, CALML3, CAPRIN1, CAVIN1, CCL22, CCNB2, CCR7, CD36, CD52, CD9, CDA, CDC20, CDC25B, CDC42SE1, CDH1, CDK14, CDK6, CDV3, CEACAM5, CEACAM6,
CENPB, CENPF, CFD, CHD7, CISH, CIT, CNN1, COL10A1, COL4A6, COTL1, CRCT1, CRISPLD2, CRNN, CRYBG1, CSDE1, CST3, CSTA, CTSZ, CXCL12, CYTH1, DLST, DPT, DPYSL2, DUSP7, EFEMP1,
EHD4, EIF1AY, EIF4A1, EIF5A, ELN, ENG, ENO3, EPHA3, ESD, ETS2, FABP4, FBN1, FCGRT, FGFBP1, FLNA, FOSL1, FRZB, FSCN1, FST, FUS, FUT1, FXYD6, GDPD3, GLUL, GPATCH8,
GPD1L, GPX3, GREM1, GRK2, GRK5, GSN, HNRNPA3, HNRNPL, HNRNPUL2, HOXB6, IARS2, ID1, ID3, IDE, IGFBP2, IL1RN, IL6ST, IL7R, INAVA, IRAK1, IVL, IVNS1ABP, JAG1, KANK2, KIF2C,
KLHL21, KLK10, KLK11, KLK12, KLK13, KPNA4, KRT13, KRT14, KRT6B, KYNU, LGALS2, LHFPL6, LIMA1, LPL, LTBP4, MALL, MARCKS, MBNL1, MCOLN1, MFAP4, MGLL, MKI67, MSMB, MYH11, MYLK,
NELL2, NGRN, NLRP2, NR1H2, NR3C1, NRP1, NT5E, ODC1, PALLD, PAX5, PBX3, PCP4, PDE2A, PDGFRL, PDIA3, PDLIM7, PHLDA1, PI3, PITX1, PLAC8, PLAU, PLN, PLSCR3, PLVAP, PNMA1,
POGK, PPARG, PRMT1, PRSS1, PRSS8, PSMF1, PTGER3, RAB11FIP1, RAB25, RAD23B, RAMP3, RGCC, RHCG, RIPK2, RIPK4, RNF167, RPS4Y1, RRS1, RSU1, RTL8C, S100A2, S100A7, S100P, SCUBE2, SDC1,
SERPINB2, SET, SFRP1, SFRP4, SH3TC1, SHB, SINHCAF, SLC39A6, SPRR1A, SPRR1B, SPRR2B, SPRR3, SRC, STC1, SVIL, TACSTD2, TAF15, TBC1D9, TCL1A, TGFA, TGFB1, TGM1, THBD, THBS4, TIE1,
TIMP3, TIPARP, TLN1, TMPRSS11D, TMPRSS11E, TNIP1, TNS1, TOMM20, TP53I3, TPM1, TRIP10, TSPYL5, U2AF1, UBE2M, UBE2S, UGDH, VAT1, VWF, WDR82, ZFP36, ZNF185, ZNF586

Down-regulated or lower (250):
ABCA8, ABCB1, ACTR3B, ADAM28, ADAMTS1, ADAT1, ADGRG6, ADRB2, ALDH7A1, ALOX5, ALOX5AP, AMACR, AMPH, ANKRD6, ANOS1, APOD, AQP4, ASRGL1, ASS1, ATP1A2, ATP2B2, ATP9A, BEX1, BEX3, BHLHE41,
C3, C4BPA, CACNA1D, CCDC91, CCL20, CD14, CDC14B, CDH2, CEBPA, CFB, CFH, CFI, CHAC1, CHI3L1, CHI3L2, CHL1, CHN2, CHST1, CLCA1, CLNS1A, COL1A2, CP, CPS1, CRYAB, CTBS,
CX3CR1, CXADR, CXCL2, CXCL5, CXCL6, CXCL8, CYB5R2, CYBA, CYP1A2, CYP3A5, CYTL1, DDAH1, DHDDS, DMD, DNAJC15, DOK5, DRC9, DYNC2LI1, DYRK4, EDN3, EDNRB, EFHC2, EGR3, EMX2, ENO2,
ERGIC3, ETNK1, ETNPPL, FAHD2A, FAM50B, FAXDC2, FCGBP, FCGR3B, FDXR, FGG, FLRT3, FNBP1L, FPR1, GABRB1, GJA1, GLCE, GLRB, GOLGA8A, GOLT1B, GPM6B, GPNMB, GPRC5B, GRAMD2B, GRIA2, HEPH,
HOPX, HP, HSD17B2, HTATIP2, IL13RA2, IL1R1, IL32, IL6, ITM2A, KAZN, KCNJ16, KCNJ2, KRT17, KRT19, KRT20, LACTB2, LIMK2, LRIF1, LRP4, MAMLD1, MAN2A1, MANSC1, MAOB, MAP3K7CL, ME1,
MEFV, MFAP3L, MLF1, MRPS30, MSLN, MT1F, MT1H, MT1X, MXRA7, MYBPC1, NAA40, NARF, NAT2, NDUFA9, NDUFB5, NEBL, NECTIN3, NKG7, NME5, NNMT, NR1H4, NR4A2, NUDT9, NUP85, OPHN1,
OXA1L, OXTR, P4HA1, PADI2, PAPSS2, PAQR3, PASK, PBLD, PCNA, PDHX, PERP, PIP, PKP2, PLA2G4C, PLAAT3, PLAAT4, PLEKHA5, PLIN2, PLK2, PLP1, PLPP2, PLPPR4, PLSCR4, PMP2, PON2,
PPP1R9A, PPP2R2B, PRKCH, PRKCQ, PRRG1, PTCH1, PTGDS, PTPRM, PXDN, PYROXD1, RAB6B, RELN, RND3, RUBCNL, SAR1B, SCD5, SCGB1D2, SCGB2A1, SCGB2A2, SCRG1, SELENOP, SEMA6A, SERPINA1, SFTPA2, SFTPB,
SGK1, SKP2, SLC16A4, SLC26A3, SLC34A2, SLC35F2, SLC35G2, SLC4A4, SMARCD3, SOSTDC1, SOX9, SPINK1, SRGN, SSPN, SSX1, STOM, TAC1, TBC1D31, TCF7, TCIM, TCTN2, TDO2, TF, TFPI2, TGFBR3,
TGIF1, TLR4, TLR5, TM4SF4, TMEM47, TNFSF10, TNFSF13, TNIK, TOB1, TPD52L1, TPK1, TRIM2, TRIM9, TULP3, TXNDC9, UCP2, UGT2B28, UVRAG, VAMP1, WIF1, WT1, ZMAT3, ZMYND8, ZNF277, ZNF721
